lactobionic acid-3246
Homo sapiens, Harmonizome dataset CMAP Signatures of Differentially Expressed Genes for Small Molecules

Set type: small molecule perturbation
Association: gene-small molecule associations by differential expression of gene following small molecule perturbation
Measurement: gene expression by microarray

Increased expression (99):
AHNAK2 AMFR AMPD1 ANP32A APOLD1 ATP7A BAZ2A CAMSAP1 CCNG2 CDC25C CDC37L1 CHRNB1 CLEC11A CNNM2 COL1A1 CYP4B1 DEF6 DGCR2 DRC9 DTNA ETAA1 FAS FBXO4 FCF1 FGR
FN1 FOXN3 FSCN1 GM2A ICOSLG IFIT5 IGFBP5 KDM6B KITLG KMT2A KRT83 LEPROT LIME1 LZTR1 MARCKS MARF1 MDM2 MFAP3 MICOS10P1 MR1 MSH3 MYO1E NFIB NOP16 NPY2R
NRG1 ORC5 PARD6B PBXIP1 PCDHB3 PHC3 PHTF2 PLSCR4 PRKCH PRKCI PTPN11 RGS20 RMND5A RNF39 ROCK2 RXRB SCAMP1 SCAND2P SIM2 SIPA1L1 SLC35E2A SMG1 SSPN STC1 STK16
STON1 SUGP1 SYNJ1 TADA2A TAF1C TAOK2 TCP11L1 THNSL1 TLK1 TMEM242 TOR1AIP1 TTC33 TXNIP UTRN VWA5A WDFY3 XIAP YPEL1 ZBTB1 ZDHHC11 ZNF226 ZNF34 ZNF365 ZNF444

Decreased expression (99):
- STK25 (serine/threonine kinase 25)
- CCNO (cyclin O)
- OSMR (oncostatin M receptor)
- PTK6 (protein tyrosine kinase 6)
- CSTA (cystatin A)
- WLS (Wnt ligand secretion mediator)
- TM7SF2 (transmembrane 7 superfamily member 2)
- PGP (phosphoglycolate phosphatase)
- RABL6 (RAB, member RAS oncogene family like 6)
- POR (cytochrome p450 oxidoreductase)
- GTF3C5 (general transcription factor IIIC subunit 5)
- ACTL8 (actin like 8)
- SECTM1 (secreted and transmembrane 1)
- CIC (capicua transcriptional repressor)
- ATP8B2 (ATPase phospholipid transporting 8B2)
- TIMM50 (translocase of inner mitochondrial membrane 50)
- DNAJC28 (DnaJ heat shock protein family (Hsp40) member C28)
- ITGA3 (integrin subunit alpha 3)
- GMIP (GEM interacting protein)
- ZNF652 (zinc finger protein 652)
- HDAC11 (histone deacetylase 11)
- SFXN1 (sideroflexin 1)
- RPL23AP32 (ribosomal protein L23a pseudogene 32)
- P2RY6 (pyrimidinergic receptor P2Y6)
- CCDC69 (coiled-coil domain containing 69)
- CSF1R (colony stimulating factor 1 receptor)
- SLC35C1 (solute carrier family 35 member C1)
- SCAI (suppressor of cancer cell invasion)
- AXIN1 (axin 1)
- SNAI2 (snail family transcriptional repressor 2)
- CNN2 (calponin 2)
- PRRG4 (proline rich and Gla domain 4)
- DEAF1 (DEAF1 transcription factor)
- TMEM209 (transmembrane protein 209)
- HIRA (histone cell cycle regulator)
- SLC4A2 (solute carrier family 4 member 2)
- LHX6 (LIM homeobox 6)
- RNF126 (ring finger protein 126)
- RASAL1 (RAS protein activator like 1)
- ODAD2 (outer dynein arm docking complex subunit 2)
- EHMT1 (euchromatic histone lysine methyltransferase 1)
- GINS4 (GINS complex subunit 4)
- DNM1 (dynamin 1)
- OVOL1 (ovo like transcriptional repressor 1)
- FCHO1 (FCH and mu domain containing endocytic adaptor 1)
- ADGRG2 (adhesion G protein-coupled receptor G2)
- DDX54 (DEAD-box helicase 54)
- LYPD1 (LY6/PLAUR domain containing 1)
- IRAK4 (interleukin 1 receptor associated kinase 4)
- ZBTB22 (zinc finger and BTB domain containing 22)
- ATG9A (autophagy related 9A)
- EXD3 (exonuclease 3'-5' domain containing 3)
- DUSP8 (dual specificity phosphatase 8)
- ABHD14A (abhydrolase domain containing 14A)
- GADD45G (growth arrest and DNA damage inducible gamma)
- SCGB2A2 (secretoglobin family 2A member 2)
- TRAIP (TRAF interacting protein)
- GSTCD (glutathione S-transferase C-terminal domain containing)
- MRPL44 (mitochondrial ribosomal protein L44)
- BBC3 (BCL2 binding component 3)
- STAG3L1 (STAG3 cohesin complex component like 1 (pseudogene))
- MAP1S (microtubule associated protein 1S)
- HPN (hepsin)
- FAM131A (family with sequence similarity 131 member A)
- RNF2 (ring finger protein 2)
- LRFN4 (leucine rich repeat and fibronectin type III domain containing 4)
- ZNF446 (zinc finger protein 446)
- MBTD1 (mbt domain containing 1)
- TLE5 (TLE family member 5, transcriptional modulator)
- FBXW4P1 (F-box and WD repeat domain containing 4 pseudogene 1)
- RPAP1 (RNA polymerase II associated protein 1)
- DAPP1 (dual adaptor of phosphotyrosine and 3-phosphoinositides 1)
- NPTX1 (neuronal pentraxin 1)
- IL4R (interleukin 4 receptor)
- KREMEN2 (kringle containing transmembrane protein 2)
- SLC12A8 (solute carrier family 12 member 8)
- UBQLN4 (ubiquilin 4)
- OR7E47P (olfactory receptor family 7 subfamily E member 47 pseudogene)
- SLC20A2 (solute carrier family 20 member 2)
- THBS3 (thrombospondin 3)
- H2BC11 (H2B clustered histone 11)
- RHBDD3 (rhomboid domain containing 3)
- NXPH4 (neurexophilin 4)
- FOSL1 (FOS like 1, AP-1 transcription factor subunit)
- GTPBP2 (GTP binding protein 2)
- ARID3B (AT-rich interaction domain 3B)
- KCNN4 (potassium calcium-activated channel subfamily N member 4)
- PODXL2 (podocalyxin like 2)
- UNC93B1 (unc-93B1 regulator of TLR signaling)
- PMEL (premelanosome protein)
- IL15RA (interleukin 15 receptor subunit alpha)
- RNF122 (ring finger protein 122)
- GALT (galactose-1-phosphate uridylyltransferase)
- FSTL3 (follistatin like 3)
- TNRC6B (trinucleotide repeat containing adaptor 6B)
- STAG3L4 (STAG3 cohesin complex component like 4 (pseudogene))
- EPHA2 (EPH receptor A2)
- APLP1 (amyloid beta precursor like protein 1)
- SETD1A (SET domain containing 1A, histone lysine methyltransferase)
